Organism: Homo sapiens
Source: Harmonizome dataset CM4AI KOLF21J CRISPRi Gene Perturbation Atlas
Set type: gene perturbation
Association: gene-gene perturbation associations by differential expression of gene A following perturbation of gene B
Measurement: gene expression by RNA-seq

Increased expression (205):
PNPLA1, IGIP, FOXJ1, CTSF, SLC34A1, VCX3B, SHCBP1L, CCR3, C20orf144, NUTM2G, HSPB6, IRGM, HMGCLL1, GREM2, ASB15, BTN1A1, SLC26A4, PODNL1, IL18R1, VEGFD, CLDN34, ZNF835, DNAH10, MYO1A, OR2A42,
QRFPR, TSGA13, KCNMB1, GJB1, CCL5, SLC25A41, PDZD9, SSTR1, UGT1A8, MYOM2, UNC45B, CENPH, GSTT2, HMX3, GALR3, LGALS2, PTGS2, RASSF6, MUC20, DLL4, CPB1, MOGAT3, GMFG, BSX, SFTPB,
ADGB, ANKRD34A, TMEM184A, CYP2E1, PPBP, CIROZ, PXDC1, SMCP, HTR3E, MYEOV, ASB5, SMPX, SLC1A7, C20orf202, PDF, OTOR, RAG1, SPATS1, TMEM275, CBLIF, RTL9, CBY2, PTH, BLNK, UCN,
SLC6A1, ZIC4, HLX, TMPRSS11F, SLC22A11, FPR3, OR1R1, ATP13A5, PCDHB12, ISOC2, SIM2, C1orf162, HAPLN2, PIWIL3, GJD2, TACR2, IGBP1C, PSD2, MUC16, TESPA1, SLC17A1, VAV1, NT5C1B, ZBP1, LCT,
DYDC1, APLNR, ABCG8, LRRC43, ACOX2, LHX2, ORM2, PLA2G4E, THTPA, SPHKAP, PDCD1LG2, AGXT2, RUMY3, SLC6A13, HKDC1, TRADD, FAM177B, SLC52A1, ZCCHC12, RAB40AL, CHRNA6, SAMD7, C2orf66, OR2V2, CST1,
RORC, FAIM2, KIF4B, ACKR1, SPNS3, TGM1, PPP1R3C, PPP1R3A, ANXA1, ANGPTL5, GPRC5A, DMRTB1, SIDT1, OR14A2, ITGAD, ZNF396, ITGAM, TRPM8, EIF4E1B, LY6G6C, RUFY4, DNAJC22, ALOX5AP, HPGDS, PLGLB2,
GBX2, POTEI, PLA2G5, GH2, LRRC24, APOL4, ZPBP, FGF18, ACY1, CHRDL1, WSCD1, CSK, CHP2, TMTC2, SPDYE12, RLF, RAB9B, CEP164, INO80D, ETF1, HAAO, BTNL8, GCLC, TTLL4, TP53BP2,
COL25A1, PTGER4, SPAG6, NLRP7, ZMYM1, N4BP3, ADGRF3, KBTBD12, DHDH, GTF2IRD1, RPA4, ERVH48-1, LHFPL4, TAS2R20, SLX4, RPS6KA5, RBM25, ETV3, MAGED1, REC8, CEP89, ERBIN, MTMR6, JAK3, KLF13,
SMURF2, FKBP2, TAGLN2, CHCHD5, SIRT6

Decreased expression (122):
- GLRB (glycine receptor beta)
- SLIT1 (slit guidance ligand 1)
- TMEM240 (transmembrane protein 240)
- TP73 (tumor protein p73)
- HRH4 (histamine receptor H4)
- CCDC92 (coiled-coil domain containing 92)
- TTC36 (tetratricopeptide repeat domain 36)
- GOLGA6L4 (golgin A6 family like 4)
- NPAP1 (nuclear pore associated protein 1)
- SLC28A1 (solute carrier family 28 member 1)
- TRAM1L1 (translocation associated membrane protein 1 like 1)
- DDX43 (DEAD-box helicase 43)
- SP100 (SP100 nuclear body protein)
- PRAM1 (PML-RARA regulated adaptor molecule 1)
- BTN3A3 (butyrophilin subfamily 3 member A3)
- DUSP15 (dual specificity phosphatase 15)
- FAM24B (family with sequence similarity 24 member B)
- NLRP10 (NLR family pyrin domain containing 10)
- LRRC63 (leucine rich repeat containing 63)
- NAA10 (N-alpha-acetyltransferase 10, NatA catalytic subunit)
- CCDC142 (coiled-coil domain containing 142)
- CHRNB3 (cholinergic receptor nicotinic beta 3 subunit)
- METTL22 (methyltransferase 22, Kin17 lysine)
- FAM110D (family with sequence similarity 110 member D)
- CNTNAP4 (contactin associated protein family member 4)
- HGD (homogentisate 1,2-dioxygenase)
- RAMP3 (receptor activity modifying protein 3)
- WAS (WASP actin nucleation promoting factor)
- SSUH2 (ssu-2 homolog)
- SSC5D (scavenger receptor cysteine rich family member with 5 domains)
- C1QTNF12 (C1q and TNF related 12)
- SRA1 (steroid receptor RNA activator 1)
- TEX29 (testis expressed 29)
- VWA7 (von Willebrand factor A domain containing 7)
- COL17A1 (collagen type XVII alpha 1 chain)
- PMP2 (peripheral myelin protein 2)
- ILDR2 (immunoglobulin like domain containing receptor 2)
- NECTIN4 (nectin cell adhesion molecule 4)
- CLDN18 (claudin 18)
- OAZ3 (ornithine decarboxylase antizyme 3)
- ERFE (erythroferrone)
- RPS21-DT (RPS21 divergent transcript)
- AGA-DT (AGA divergent transcript)
- NPIPA6 (nuclear pore complex interacting protein family, member A6)
- AMIGO1 (adhesion molecule with Ig like domain 1)
- UBE2L5 (ubiquitin conjugating enzyme E2 L5)
- EFCAB9 (EF-hand calcium binding domain 9)
- TLR2 (toll like receptor 2)
- TRABD2B (TraB domain containing 2B)
- WFDC1 (WAP four-disulfide core domain 1)
- SLC31A2 (solute carrier family 31 member 2)
- ZNF816 (zinc finger protein 816)
- RAB3IL1 (RAB3A interacting protein like 1)
- FBXO30 (F-box protein 30)
- SLBP (stem-loop histone mRNA binding protein)
- RABEP2 (rabaptin, RAB GTPase binding effector protein 2)
- ADO (2-aminoethanethiol dioxygenase)
- RNF139 (ring finger protein 139)
- EID3 (EP300 interacting inhibitor of differentiation 3)
- SARAF (store-operated calcium entry associated regulatory factor)
- PNMA6A (PNMA family member 6A)
- SPRED3 (sprouty related EVH1 domain containing 3)
- AGPAT3 (1-acylglycerol-3-phosphate O-acyltransferase 3)
- GABRB1 (gamma-aminobutyric acid type A receptor subunit beta1)
- TAF1A (TATA-box binding protein associated factor, RNA polymerase I subunit A)
- HCN2 (hyperpolarization activated cyclic nucleotide gated potassium and sodium channel 2)
- TIMCC (TIM double twin CX3C motif chaperone)
- GAREM1 (GRB2 associated regulator of MAPK1 subtype 1)
- SFXN2 (sideroflexin 2)
- LIPE (lipase E, hormone sensitive type)
- ZNF540 (zinc finger protein 540)
- DNAAF5 (dynein axonemal assembly factor 5)
- CREB3L4 (cAMP responsive element binding protein 3 like 4)
- ABCA2 (ATP binding cassette subfamily A member 2)
- SGCZ (sarcoglycan zeta)
- ZNF365 (zinc finger protein 365)
- ADH4 (alcohol dehydrogenase 4 (class II), pi polypeptide)
- CR1 (complement C3b/C4b receptor 1 (Knops blood group))
- FNIP1 (folliculin interacting protein 1)
- ANKRD35 (ankyrin repeat domain 35)
- DTWD1 (DTW motif tRNA-uridine aminocarboxypropyltransferase 1)
- KCNK17 (potassium two pore domain channel subfamily K member 17)
- GZF1 (GDNF inducible zinc finger protein 1)
- SPDYE18 (speedy/RINGO cell cycle regulator family member E18)
- ROBO1 (roundabout guidance receptor 1)
- CTDSP1 (CTD small phosphatase 1)
- LSM8 (LSM8 homolog, U6 small nuclear RNA associated)
- CDKN1B (cyclin dependent kinase inhibitor 1B)
- SV2B (synaptic vesicle glycoprotein 2B)
- SLC22A1 (solute carrier family 22 member 1)
- QPCTL (glutaminyl-peptide cyclotransferase like)
- SNW1 (SNW domain containing 1)
- PHLDB2 (pleckstrin homology like domain family B member 2)
- ALG5 (ALG5 dolichyl-phosphate beta-glucosyltransferase)
- GPRASP1 (G protein-coupled receptor associated sorting protein 1)
- PLEKHG4 (pleckstrin homology and RhoGEF domain containing G4)
- TRAF3 (TNF receptor associated factor 3)
- THBS2 (thrombospondin 2)
- CES2 (carboxylesterase 2)
- KRT19 (keratin 19)
- DAXX (death domain associated protein)
- BRCA1 (BRCA1 DNA repair associated)
- DLG2 (discs large MAGUK scaffold protein 2)
- ENGASE (endo-beta-N-acetylglucosaminidase)
- ALG8 (ALG8 alpha-1,3-glucosyltransferase)
- SLC7A6OS (solute carrier family 7 member 6 opposite strand)
- KIAA1328 (KIAA1328)
- GTF2IRD2 (GTF2I repeat domain containing 2)
- INTS10 (integrator complex subunit 10)
- PLD6 (phospholipase D family member 6)
- PDE11A (phosphodiesterase 11A)
- AADACL3 (arylacetamide deacetylase like 3)
- MRPS30 (mitochondrial ribosomal protein S30)
- IAPP (islet amyloid polypeptide)
- NCAPH2 (non-SMC condensin II complex subunit H2)
- ITIH5 (inter-alpha-trypsin inhibitor heavy chain 5)
- MKKS (MKKS centrosomal shuttling protein)
- ZFAT (zinc finger and AT-hook domain containing)
- CCT4 (chaperonin containing TCP1 subunit 4)
- PDE5A (phosphodiesterase 5A)
- NFATC1 (nuclear factor of activated T cells 1)
- BMPR1B (bone morphogenetic protein receptor type 1B)

Gene list: PHF3
PHD finger protein 3. This gene encodes a member of a PHD finger-containing gene family. This gene may function as a transcription factor and may be involved in glioblastomas development. Alternative splicing results in multiple transcript variants. [provided by RefSeq, Mar 2014] (NCBI Entrez Gene Database, 23469)
